Organism: Homo sapiens
Source: Enrichr library RNAseq Automatic GEO Signatures Human
Set type: genes differentially expressed between conditions of a GEO RNA-seq study

Up-regulated or higher (250):
NABP2 H2AX PTRH2 NOP16 SNRPG TARS1 SNRPD1 COA4 MRPL36 DCAF13 LSM12 NLE1 TONSL BOP1 RFWD3 EIF6 TBC1D7 PIGC MPLKIP IL31RA CTHRC1 NME4 NAXE TRIB3 SNRPB
PUF60 PSMD7 CNP UTP4 SPATC1L RPL37 DPM2 DNAJB11 RIDA NME1 OCIAD2 YWHAZ LSM2 CNPY2 SPP1 SHMT2 SERPINH1 UBL4A TXNDC17 SULF1 FBLIM1 FLAD1 RPL35 CCNQ LDHA
ECE2 HNRNPAB MRPS15 CWC15 MCTS1 BOLA2 BANF1 RPL27A TMEM132A HSPA1B RBM34 KARS1 GNGT1 GPR3 ALG8 CAMK2N2 HSPD1 TRIM11 ALG3 TFR2 EIF3B DAP3 AP1S1 B4GALT3 DGUOK
ATIC CYCS EXOSC4 TRAF2 GAPDH CENPA HSPE1 PYGO2 POLB MCM7 LOXL1 SIGMAR1 RAB5IF ENTREP3 PDZD11 KRT10 NPM3 NOX4 ERFE SEC61G GNL3 CCDC137 ENO1 PSMB2 SWI5
MRPL52 PSMD14 MIF GLRX3 PSMB3 PAICS GARS1 PAFAH1B3 MCM4 CCDC167 RPL8 NOB1 PSMB4 MRPL12 YKT6 PRPF19 FDX2 COX6C PDIA6 UTP14A CDK4 DTYMK C11orf98 ISG20L2 RGS20
PYCR1 POLDIP2 PSMA5 PSMD3 RMI2 PSMA6 CALU PRELID1 DBN1 TIMCC PSMB5 STRA13 MMP11 HOMER3 GCSH RECQL4 GPRIN1 NSUN5 DKC1 RPS10-NUDT3 MZT2A NTMT1 SLC52A2 RRM2 PPP1R14B
PFDN6 KDELR3 PHB1 BYSL LSM7 PMS2P10 CCT5 TMED9 MRPS34 TPI1 BID TUBG1 H1-0 LSR UBE2C MANF MTFP1 DCUN1D5 PPIA GINS4 SRM CYC1 XPO5 PFDN2 UBE2V2
TK1 SNRPE NOP2 MTHFD2 TRMT112 FARSA MORC2 MRPS24 NME2 IRAK1 SFXN4 RANGAP1 CCT6A NIPSNAP1 ACOT13 NDUFS6 P3H4 PSMB7 RP11-345J4.5 MRPS33 PSMG3 POP7 MRPL17 OST4 HSP90B1
GGCT MRTO4 KDELR2 INTS8 PSMD4 SGO1 CCT3 MRPL21 RCC1 GPATCH4 YDJC AVEN WDR74 ZDHHC18 MRPL15 UBE2T TRUB2 KPNA2 TEDC2 ELOC FKBP4 AHCY PACC1 VARS1 MRPL51
JPT1 RPL36A PA2G4 HMGA1 DDX27 TIMM8B SLC50A1 F12 RPS2 MARCKSL1 TUBA1C ROMO1 PPM1G BOLA2B SLC7A5 PAIP1 B4GALT2 HM13 ILF2 FAM241B CBX3 DRAP1 MRPS18A FARSB LAPTM4B

Down-regulated or lower (250):
CTXND1, NPR1, TPPP3, MAP3K3, WWC2, KLHL6, RP11-507K12.1, TMT1A, GRAMD2A, CCL23, RPL13AP17, CCDC191, HSD17B4, CFAP70, PALM2AKAP2, DUOX1, PHACTR2, ITLN2, SYNE3, CLIC5, S1PR1, LGI3, BNIPL, FBXO15, AVPR2,
MYLK, CBX7, AXIN2, SH3D19, DDC, RFX3, CFAP221, LDB2, PID1, CCDC141, PPARGC1A, CDH5, ITPR1, OR7E47P, LYVE1, LDB3, KCNRG, PTPN21, PLA2G1B, FHL1, RTKN2, PTPN13, RASAL2, CYRIA, FABP4,
STIMATE-MUSTN1, CTSO, F11, STK33, FXYD1, RCBTB2, PTGER4, FMO2, CCDC146, FAM13C, TMEM164, CAVIN2, FAM47E, MDH1B, STARD9, ARMH1, FLACC1, PTPN1, CD36, VEPH1, CYB5A, CYP27A1, NFIX, PEAK1, ALOX5,
APH1B, DCSTAMP, PKHD1L1, TPTEP1, TTC21A, EFHC1, FLRT3, COLEC12, ANOS1, ST8SIA6, ELAPOR2, SCGB3A1, KIF17, CNTN6, NTN4, ODAM, ACSS3, RAI2, PEBP4, LMO2, RNF180, TLR4, DNAH1, RABL2A, CALCRL,
AF011889.5, ZNF385B, FAM107A, PRDM2, TNFRSF19, IFT57, CATIP, PTPRQ, LAMP3, SEC14L6, PRICKLE2, CTD-3214H19.16, CFAP44, SH3RF3, RASGRF1, ACADL, CAT, VIPR1, RP11-303G3.6, MAGI3, FHL5, BAZ2B, DDO, CCDC180, LRRC36,
PODXL, TMEM47, RFX2, INTU, WDR19, CTB-134H23.3, CRTAC1, UTRN, SOX5, BMP2, TRMT9B, TEKT3, KAT2B, CAPS2, HHIP, SH3BP5, KLB, HLF, FCN3, BHLHE41, EFHB, DUOXA1, DES, FGD5, GKN2,
NCKAP5, SYNPO2, CEP164P1, GIPR, PCSK2, SECISBP2L, FAM181A, CGNL1, CIMAP3, ADA2, CFAP91, MEIS1, CLEC3B, RAMP2, CYP4X1, SLC15A2, MUCL3, PTGFR, ERBB4, MSR1, SNX25, AFDN, MZF1, ARHGAP31, AQP4,
NTRK3, SESN1, PDZD2, CACNB4, SASH1, TCF21, RP3-382I10.7, PHYHD1, ADGRL2, INPP5B, PZP, ARHGAP6, AOC3, IGSF10, ACADSB, TMEM243, EMCN, MYOCD, RGCC, EFEMP1, FAM184A, CA4, SYNE1, ELF5, FILIP1,
VWA3A, BANK1, GPM6A, ITIH5, ICA1L, SPTBN1, CLDN18, CFAP69, MTM1, JCAD, ETV1, HSD17B6, ZNF608, KCNJ15, SLIT2, SNRK, ACOXL, RBMS3, AGO4, LEPR, DYNLT5, DDX17, CDH19, C5, PCDH9,
LRP2BP, OLR1, GPD1, TMEM100, ARHGAP24, DOP1A, CALCOCO1, STARD13, KLHDC1, JAM2, SATB1, TEK, EDNRB, ABI3BP, SLC39A8, MYCT1, DOCK4, RS1, PLA2G4F, CPEB1, PDE8B, CAB39L, LPL, KNDC1, IL5RA

Gene list: Suppressor Itf2 Tumorigenesis Chemotherapy GSE127559 1
Study: GSE127559
